Gene list: (R)-Verapamil (hydrochloride)_SW48
Species: Homo sapiens
Database: Harmonizome dataset Tahoe Therapeutics Tahoe 100M Perturbation Atlas
Description: (R)-Verapamil (hydrochloride) perturbation in SW48 cell line (Tahoe Therapeutics)
Set type: drug perturbation
Association: gene-drug perturbation associations by differential expression of gene following drug perturbation
Measurement: gene expression by RNA-seq

Increased expression (100):
ANXA1, HILPDA, RPS4X, NDRG1, ITGB1, TSC22D2, HSPA8, SEMA3B, EZR, NR4A2, WAC, RNF145, ZNF292, NUP58, PCM1, AREG, SNX9, DDIT4, ATP2B1, ITGA2, SORL1, RPS12, FBXO11, UBA6, HIVEP2,
ELF2, YWHAZ, NAV2, RBPJ, SPATS2L, SPTBN1, MT2A, DYRK1A, CTNNB1, KDM6A, USP3, WSB1, COPA, PNN, ARRDC3, ERRFI1, TXNIP, DNAJB6, PCBP2, CPOX, YWHAG, PPP3R1, STAT3, PITPNC1, RNASEH2A,
JUN, ANXA5, HERC3, NAMPT, ACTN1, SERPINE1, FXR1, HERPUD1, KMT2C, ARIH1, IL18, GBE1, RSRC2, SEC63, FHL2, TRA2A, GPBP1, RPS3, SPRED2, EIF4A1, LRRC1, NR1D2, ELL2, FLNA, SIPA1L1,
MXI1, SYAP1, CDC73, NR4A3, TES, USP9X, EFNB2, PARD3, FHIP1A, ADARB1, FLNB, UBR5, HIF1A, ATXN1, FBXO33, CDC27, DPY19L1, BTAF1, FAM107B, NHS, MPP2, ABTB2, GPC6, SLTM, MTPN

Decreased expression (100):
- CD55 (CD55 molecule (Cromer blood group))
- FRAS1 (Fraser extracellular matrix complex subunit 1)
- LMO7 (LIM domain 7)
- FERMT1 (FERM domain containing kindlin 1)
- PTMA (prothymosin alpha)
- ACTG1 (actin gamma 1)
- HDAC2 (histone deacetylase 2)
- VCL (vinculin)
- RPL35A (ribosomal protein L35a)
- ANXA2 (annexin A2)
- RAD51B (RAD51 paralog B)
- ITPKC (inositol-trisphosphate 3-kinase C)
- MTAP (methylthioadenosine phosphorylase)
- LAMB3 (laminin subunit beta 3)
- RPS6 (ribosomal protein S6)
- RPS24 (ribosomal protein S24)
- EGR1 (early growth response 1)
- HMGA2 (high mobility group AT-hook 2)
- IMMP2L (inner mitochondrial membrane peptidase subunit 2)
- RAB10 (RAB10, member RAS oncogene family)
- SERINC5 (serine incorporator 5)
- HSP90B1 (heat shock protein 90 beta family member 1)
- OXR1 (oxidation resistance 1)
- GPRC5A (G protein-coupled receptor class C group 5 member A)
- FLOT1 (flotillin 1)
- RPLP0 (ribosomal protein lateral stalk subunit P0)
- RPL4 (ribosomal protein L4)
- SERPINB1 (serpin family B member 1)
- CD36 (CD36 molecule (CD36 blood group))
- RBM25 (RNA binding motif protein 25)
- NAALADL2 (N-acetylated alpha-linked acidic dipeptidase like 2)
- MTHFD1L (methylenetetrahydrofolate dehydrogenase (NADP+ dependent) 1 like)
- CUX1 (cut like homeobox 1)
- HSPD1 (heat shock protein family D (Hsp60) member 1)
- CANX (calnexin)
- RUNX2 (RUNX family transcription factor 2)
- LOC102724023 (glutamine amidotransferase class 1 domain containing 3B)
- PERP (p53 apoptosis effector related to PMP22)
- FHIT (fragile histidine triad diadenosine triphosphatase)
- TMSB10 (thymosin beta 10)
- CTDSPL (CTD small phosphatase like)
- LRP8 (LDL receptor related protein 8)
- LRRFIP1 (LRR binding FLII interacting protein 1)
- ACTN4 (actinin alpha 4)
- RPL11 (ribosomal protein L11)
- SLCO1B3 (solute carrier organic anion transporter family member 1B3)
- LOC112694756 (uncharaterized LOC112694756)
- DSPP (dentin sialophosphoprotein)
- RPLP1 (ribosomal protein lateral stalk subunit P1)
- LAMA4 (laminin subunit alpha 4)
- ZCCHC7 (zinc finger CCHC-type containing 7)
- PATJ (PATJ crumbs cell polarity complex component)
- TXNRD1 (thioredoxin reductase 1)
- KLF5 (KLF transcription factor 5)
- S100A6 (S100 calcium binding protein A6)
- SRRM2 (serine/arginine repetitive matrix 2)
- CMSS1 (cms1 ribosomal small subunit homolog)
- EEF1A1 (eukaryotic translation elongation factor 1 alpha 1)
- GOLGA4 (golgin A4)
- IARS1 (isoleucyl-tRNA synthetase 1)
- KLK10 (kallikrein related peptidase 10)
- RSL1D1 (ribosomal L1 domain containing 1)
- SGPP2 (sphingosine-1-phosphate phosphatase 2)
- CD9 (CD9 molecule)
- RPS28 (ribosomal protein S28)
- TOP1 (DNA topoisomerase I)
- RPL12 (ribosomal protein L12)
- MAP4 (microtubule associated protein 4)
- AHNAK (AHNAK nucleoprotein)
- AOPEP (aminopeptidase O (putative))
- ZBTB7C (zinc finger and BTB domain containing 7C)
- HSPA5 (heat shock protein family A (Hsp70) member 5)
- FTH1 (ferritin heavy chain 1)
- NF1 (neurofibromin 1)
- TNS3 (tensin 3)
- KLF3 (KLF transcription factor 3)
- RPL34 (ribosomal protein L34)
- SMYD3 (SET and MYND domain containing 3)
- TPM4 (tropomyosin 4)
- VTI1A (vesicle transport through interaction with t-SNAREs 1A)
- GMDS (GDP-mannose 4,6-dehydratase)
- ANK3 (ankyrin 3)
- TAS2R14 (taste 2 receptor member 14)
- SCFD1 (sec1 family domain containing 1)
- UBE3C (ubiquitin protein ligase E3C)
- RPS25 (ribosomal protein S25)
- PPFIBP1 (PPFIB scaffold protein 1)
- NCEH1 (neutral cholesterol ester hydrolase 1)
- SLC5A3 (solute carrier family 5 member 3)
- HNRNPA1 (heterogeneous nuclear ribonucleoprotein A1)
- RPLP2 (ribosomal protein lateral stalk subunit P2)
- AK1 (adenylate kinase 1)
- PRRC2B (proline rich coiled-coil 2B)
- MARK3 (microtubule affinity regulating kinase 3)
- ATP5F1B (ATP synthase F1 subunit beta)
- CCND1 (cyclin D1)
- DENND1A (DENN domain containing 1A)
- TUT4 (terminal uridylyl transferase 4)
- GSK3B (glycogen synthase kinase 3 beta)
- NEMF (nuclear export mediator factor)
